# CPC019 MCF7 6H-BRD-K48803730-10.0

Organism: Homo sapiens
Source: Enrichr library LINCS L1000 Chem Pert
Set type: genes differentially expressed after treatment with a drug or compound
Resource: https://clue.io/

Up-regulated or higher (94):
GBP2 ARL3 ZNF10 LAMP2 ATG5 SYTL2 PVR KIF1C COX7A2 GRIN1 ABR ARL4C BBX C5 ADCY9 KLK13 ALPG PDIA5 TCP11L1 ARHGAP12 KIAA0753 ACTB CCDC144A BCKDHB MARS1
GPD2 PGGHG NR3C1 GAR1 BRD3OS CDC14B LSM14A ATP6V0C ANK1 CPNE3 INF2 RASGRP2 NRXN2 ZWINT LAMB4 FRMPD4 MPP3 ALOX5AP CYP2E1 ANXA2P2 AGRN TATDN2 TRPM3 FUBP1 GLRX
IDS DTX2 CMAS MSX1 NR2E3 PLS1 ANGEL2 KDM6A ADH5 LHCGR ZWILCH CAP2 LHX1 DHX9 ADSL INPP4B APAF1 PRPH CASKIN2 CAPRIN1 CLCNKB RELB ESR1 ZSCAN5A ATP6V0A1
JAG2 HDGFL3 ZSWIM1 CARMIL1 KAT8 ATF2 ISYNA1 ALG8 CD24 FERMT2 FGF14 PIK3C3 TP53BP1 GAPDH ADAR KNG1 GOLGA2 AAK1 CHMP4A

Down-regulated or lower (36):
ADRA1A, BTF3P11, CD7, DCN, DDX4, DYNLL1, EIF4G1, FBXW12, FHL2, FKBP4, HDGFL3, HLA-DMA, LINC01565, LPGAT1, LYN, MBNL1, POLR1HASP, PPP1R17, QTGAL, RBMS1, RBPMS, STAT1, TRPV6, VIPAS39, ZNF839,
ZNF84, ZNF93, ZNHIT1, ZNRF4, ZP2, ZPBP, ZRSR2, ZSCAN12, ZSCAN16, ZYX, ZZEF1
